Organism: Homo sapiens
Source: Enrichr library LINCS L1000 Chem Pert
Set type: genes differentially expressed after treatment with a drug or compound
Resource: https://clue.io/

Up-regulated or higher (29):
IGF1R, APOF, SMARCA4, COL4A3, SYNRG, TAF6, HSPG2, TALDO1, NRG1, IGHM, RELB, MAPKBP1, ASPN, NPRL3, KLHL26, SOS2, PPP2R5C, JAG2, CGA, BRD3OS, MAPK1IP1L, YME1L1, CENPC, MSX1, CXCR5,
SERPINA6, HUS1, LAMP2, PTGES3

Down-regulated or lower (13):
- DLEC1 (DLEC1 cilia and flagella associated protein)
- LLPH (LLP homolog, long-term synaptic facilitation factor)
- NTRK2 (neurotrophic receptor tyrosine kinase 2)
- MELK (maternal embryonic leucine zipper kinase)
- DSCR4 (Down syndrome critical region 4)
- BRAP (BRCA1 associated protein)
- ADCY2 (adenylate cyclase 2)
- TMCO1 (transmembrane and coiled-coil domains 1)
- GCAT (glycine C-acetyltransferase)
- IL13RA1 (interleukin 13 receptor subunit alpha 1)
- H4C4 (H4 clustered histone 4)
- ATG10 (autophagy related 10)
- FASTKD5 (FASTK mitochondrial RNA regulator 5)

Gene set: CPC001 PC3 24H-estradiol valerate-10.0
